# Rna-Seq Following Jund Depletion GSE115239 1

Organism: Mus musculus
Source: Enrichr library RNAseq Automatic GEO Signatures Mouse
Set type: genes differentially expressed between conditions of a GEO RNA-seq study

Up-regulated or higher (250):
1500009L16Rik, 1810049J17Rik, A730015C16Rik, Aarsd1, Abhd15, Abhd8, AC168977.1, Acta1, Adra2a, Agap2, Agap3, Alad, Aldh1a3, Aldh3b1, Angpt2, Ank, Arhgef17, Arln, Asic2, Ass1, Atoh8, Bag3, Baiap3, Barhl1, Basp1,
BC034090, Bcam, Bcar1, Bcl7c, Bok, Btbd17, Cabp7, Cacnb1, Calm3, Camk2b, Camkk2, Capzb, Carmil2, Ccdc188, Ccdc51, Ccdc85b, Cdh16, Cdh22, Cdh23, Cdk5r1, Cdk5r2, Cdkn2a, Cdkn2c, Chchd6, Cirbp,
Cltb, Cnih2, Cnnm1, Col6a3, Crhr1, Csrp1, Cx3cl1, Cyb5r3, Dctpp1, Ddx49, Dhps, Doc2a, Drap1, Dusp28, Dynlt1b, Dynlt1f, Ecel1, Eid2, Epha8, Eps8l3, Exoc7, Fam222a, Foxo6, Gadd45gip1, Gch1,
Gfra3, Gins4, Glp1r, Gm10941, Gm12751, Gm15542, Gm15725, GM20390, Gm20431, Gm26566, Gm5617, Gmds, Gmpr, Gpbar1, Gpd1, Gpr142, Gpr27, Gprin1, Gpsm1, Gse1, Gtpbp1, Ngb, H1f0, H1f10, Hadh,
Hopx, Hs3st2, Hs3st6, Htr5b, Id1, Id2, Il17d, Impdh1, Inha, Insm2, Insrr, Irf2bp1, Iyd, Kcnab3, Kcnk9, Kctd8, Mafa, Krt18, Krt7, Krt8, Limk1, Lingo1, Lmo2, Lrfn4, Lrrc75a,
Lrrn2, Gck, Map7d1, Meltf, Mex3d, Mien1, Mnx1, Mpp3, Mrpl28, Msrb2, Mt3, Mtcl1, Myo16, Mzt2, Nab2, Naif1, Nans, Nherf1, Nkx2-2, Nkx6-1, Nkx6-2, Nnat, Npm3, Nptx1, Oaz1,
Obsl1, Id3, Osgin1, Ostf1, Pabir1, Park7, Pax2, Pdx1, Pfkl, Plekhg5, Plekhg6, Ppp1r14b, Ppp1r1a, Ppp1r35, Prkaca, Prr12, Psenen-ps, Ptch2, Pwwp4a, Rab37, Rab3b, Rflna, Rims3, Ripply3, Rnf138rt1,
Rnf157, Rpl15-ps3, Rpl31-ps8, Rpl7a, Rpp21, Rpp25, Rprml, Rrp36, Rtl8b, S100a1, S100z, Sapcd2, Sardh, Scand1, Scgn, Scrn2, Scrt1, Sct, Sdc3, Serf2, Serp2, Sf3b5, Shank2, Shh, Shisa2,
Skap1, Slc25a10, Slc39a8, Slit1, Smad6, Smim20, Sncb, Snx31, Sorcs2, Sox12, Sp110, Speg, Sphk1, Spock2, Sstr5, St6galnac6, Stub1, Syndig1l, Syt3, Th, Thoc6, Thop1, Tldc2, Tle3, Tle5,
Tm6sf1, Tmem121b, Tmem229b, Tmsb15b2, Tmub1, Tnfaip8l1, Tnfrsf9, Tnrc18, Tomm5, Tph1, Trim62, Trir, Trmt112-ps2, Tsen2, Tsen34, Tspan18, Tymp, Uba52rt, Ube2v1, Ubqln2, Vdr, Vsnl1, Wdr6, Zfp503, Zfpm1

Down-regulated or lower (250):
A3galt2, Adamts6, Adamts7, Alcam, Alpk1, Amn1, Anapc10, Arsk, Atf3, Atf6, Bclaf3, Bdh2, Birc3, Bloc1s6, Brca2, Btbd8, C4b, Cald1, Caprin2, Cast, Ccdc80, Ccl2, Ccl7, Ccng2, Cd164,
Cd274, Cd44, Cd47, Cds1, Cecr2, Cept1, Cfap91, Cgn, Chrna5, Clec2d, Cltrn, Cnot4, Cntn1, Cped1, Cpm, Crebrf, Crispld2, Crybg3, Csf1, Csn3, Ctbs, Cwf19l2, Cxadr, Cxcl1, Cxcl10,
Cxcl12, Cxcl2, Cyp4v3, Dcaf8l, Ddhd2, Dennd1b, Desi2, Dgke, Dmkn, Dsc2, Dtl, Elmod2, Elovl7, Enpp4, Enpp5, Erbb3, Ereg, Erlin1, Fat1, Fbln2, Fbln5, Fbxo33, Fgd6, Fgf2, Flnb,
Foxg1, Frk, Frrs1, Gabrq, Gem, Gimap6, Glt8d1, Gm15280, Gm18537, Gm20589, Gm20716, Gm37601, Gm42791, Gm5316, Gpr161, Gpx3, Hacd4, Hapln1, Hcn1, Herc6, Hpgds, Hspbap1, Icam1, Ids, Igf1r,
Igf2r, Il20rb, Inhba, Ints6l, Itga2, Kbtbd2, Kcnk10, Kl, Klf6, Klhl1, Krit1, L1cam, Lamc1, Lamc2, Laptm4a, Lgi2, Lhfpl2, Lin7a, Lrp13, Lrrn1, Lrrtm2, Mamdc2, Man1a, Maoa, Mdm4,
Meis2, Metap1d, Mfsd1, Mgat5, Mia2, Msmo1, Mss51, mt-Nd3, Muc6, Ndc1, Neo1, Nes, Neurl3, Nfia, Nipa1, Nlgn1, Nos2, Nr1d2, Lnpk, Ocln, Odc1, Ogt, Oprm1, P3h2, Pakap,
Pam, Pate14, Pcdh9, Pcmtd2, Plau, Plod2, Ppargc1a, Ppm1k, Prc1, Prlr, Prom1, Pros1, Ptgs2, Ptk7, Ptpn12, Ptprg, Pvr, Qser1, Rab15, Rassf10, Rev1, Ric3, Ripk2, Rnf125, Rnf13,
Rnf225, RP24-560O24.2, Rsad2, Rspo4, Ryr2, Sat1, Scn1a, Sdc4, Sec23a, Sec61a2, Sema3e, Serpina3j, Serpine2, Slc11a2, Slc12a2, Slc2a3, Slc35a5, Slc35e2, Slc38a2, Slc38a4, Slc40a1, Slc41a2, Slc6a17, Slc7a11, Slc9a6,
Slco1b2, Srek1ip1, Srl, Steap4, Stx11, Sulf1, Svil, Sypl1, Syt4, Tacc2, Tbc1d12, Tcf4, Tcte2, Tenm1, Tenm2, Tenm4, Tfrc, Tgif1, Thoc1, Tifa, Tmc7, Tmem123, Tmem209, Tmem87b, Tmtc1,
Tmx1, Treml6, Trim56, Trp53inp1, Uchl4, Vezf1, Wls, Xaf1, Xpr1, Zbtb21, Zcchc7, Zfand2a, Zfp182, Zfp300, Zfp318, Zfp329, Zfp60, Zfp655, Zfp747l1, Zfp850, Zfp869, Zfp937, Zgrf1, Zkscan1, Zscan26

Study: GSE115239
